Gene list: MF-101
Species: Homo sapiens
Database: Enrichr library LINCS L1000 Chem Pert Consensus Sigs
Set type: genes differentially expressed after treatment with a drug or compound
Resource: https://maayanlab.cloud/sigcom-lincs/#/Download

Up-regulated or higher (246):
ACTA1, ACTB, ACTN1, ADAM28, ADGRG6, AFP, AGPAT2, AGT, AHSG, AHSP, AK4, ALB, ALDH5A1, AMBP, AMIGO2, ANPEP, APLP2, APOA2, APOB, APOBEC3B, APOH, ARMCX2, ATP13A3, ATP1A1, AZGP1,
BAD, BSG, BST2, BTN3A2, C3, CALR, CAPRIN1, CBX1, CCL19, CCNB2, CD151, CD59, CDC20, CDH1, CFB, CGA, CHEK1, CHI3L1, CKB, COBL, COL1A2, COTL1, CRABP1, CREB3L2, CSRP1,
CTSH, CX3CL1, CXCL10, CXCL11, CXCL13, CXCL9, CYCS, DAP, DAPK1, DEAF1, DEPTOR, DHCR7, DIRAS3, DLK1, DLX2, DNAJA3, DNAJB6, DNAJC12, DPYSL3, DSP, DUT, E2F2, EGR2, EHF, EIF1AX,
ELF5, EN1, ENC1, ENO1, ENPP1, EPCAM, EPS8L2, ESRP1, FAXDC2, FGFR4, FMO5, FN1, FNBP1, FNDC3B, FOLR1, FRY, FUS, FZD5, GABRP, GALNT3, GBP1, GCH1, GPC3, GRAMD2B, GTPBP8,
HAT1, HERPUD1, HEY1, HLF, HMBS, HMGCS1, HNMT, HNRNPH3, HNRNPM, HOXB2, HRAS, ID1, ID4, IDO1, IFRD2, IKBKE, IMPA2, IPO7, IRF8, ITGB1BP1, ITGB6, KCNN4, KLHDC3, KRT18, KRT23,
KRT7, LAMB3, LAPTM4B, LGALS2, LGR4, LIN28A, LRP2, LRRC59, LTBP1, LXN, LYN, MACF1, MAOB, MAP7, MB, MBP, MCM2, MCM5, MEIS1, MEIS2, MEX3D, MICAL2, MMP1, MMP7, MN1,
MSH2, MUC16, MYCL, MYH10, NACC2, NAP1L4, NAV2, NFE2, NMI, NNMT, NOTCH1, NPDC1, NPR3, NPTN, NR1H2, NR4A1, NUCKS1, OBSL1, OPA1, PAWR, PCSK1, PDZK1, PEG10, PEG3, PGGHG,
PHACTR2, PHF10, PITX1, PLCB1, PLEKHB1, PLEKHJ1, PLK1, PLXND1, PODXL, POLR2E, PON3, PRDX2, PRMT3, PROM1, PTER, PTTG1IP, RAD23B, RAP2A, RBM38, RBPMS, RHOBTB3, RNF128, RNH1, SEH1L, SERPINA1,
SERPINA6, SERPINE2, SERPINF1, SERPINI1, SFRP4, SGCE, SINHCAF, SIPA1L1, SIRT3, SLC37A4, SLC43A1, SLC75A1, SMC1A, SNX11, SORBS2, SOX9, SPAG1, SPAG6, SPON1, SPTSSA, SRD5A1, SREBF2, ST6GALNAC2, STIMATE, STK26,
STK38L, TCF7L2, TF, TFRC, TGFB1, TIMP1, TMEM158, TMPRSS3, TNFRSF11B, TNFRSF12A, TNS3, TRIB2, TRIM44, TRPS1, TSC22D1, TTC3, TTR, TYMP, UBE2S, WEE1, ZDHHC4

Down-regulated or lower (249):
CNOT4, CTTN, ELOVL4, MID1, SPP1, SERPINB2, LRRFIP1, G0S2, UGCG, PLAAT3, FBXW7, CXADR, AKR1B10, RBM39, FABP4, PRRG1, SPRR1B, MX1, IL6ST, ZNF423, ELK3, MPDZ, DEGS1, ADAMTS5, MGP,
PNKP, KRT6A, LY6D, CD163, CES2, IKZF1, CSTA, WIF1, CFD, DEFB1, SRPX, ACSL1, MT1X, RAPGEF5, RHCG, PPARD, ASS1, RGS5, FYB1, RARRES1, RABEP2, GNAI1, ALDH1A2, CASP2, CCL18,
IFI27, CEACAM8, GPER1, DCN, LAMB1, CXCL8, PFKL, ATP1B3, DAXX, CXCL2, HSPA2, EVI2A, EGFL6, DMBT1, ZEB2, TMSB15A, S100A7, SLC17A7, KRT13, AQP9, SPATS2, IPO13, CRIP1, PLBD1, GULP1,
THSD7A, PTGES, S100A9, PCSK5, SLC25A46, GHR, TP53I3, ARG2, CDO1, KDM5D, AP3S1, HERC5, FABP5, NKAIN1, CLEC2B, REG1A, POPDC3, HSPA12A, CANT1, SNAP25, ALOX5AP, TDO2, CXCL3, OPN3, VSIG4,
ADIRF, SH3BGRL3, IL1RN, MAB21L2, SLPI, CLCA4, ANKRD11, FCGR3B, DUOX1, BCHE, COLEC12, SEMA3F, CYP26B1, PKIA, IFNGR1, MYLK, PF4, NETO2, CLEC3B, NCK2, CA12, CSRP2, CASP10, FAR2, WASHC4,
PCOLCE2, CRISP3, DDX3Y, NAT1, AKAP12, AADAC, HSD17B4, PRKCH, CYP4B1, GJA1, BTG3, NEFH, PLAAT1, CIAO3, IL1B, FRMD4B, CXCL14, ABCG2, LPAR2, CD93, CSGALNACT1, IFI16, MMP19, S100A2, MT1H,
MYO1B, USP3, ABCC5, NPTX2, PHACTR1, TMEM45A, F13A1, PIK3C2B, CCL13, NELL2, ARHGAP29, PLIN2, SPARCL1, TCN1, RPS27L, ALDH3A1, AHNAK2, S1PR1, AQP3, ITGA4, PROS1, EIF2S3, ZNF586, CDC42SE1, SYT1,
MME, CRABP2, MCAM, MAL, NRN1, HBB, RNASE1, SCGB2A2, NOX4, PDE1A, CTH, SNAPC1, LYZ, SRPX2, GYG1, LPAR6, COX7A1, PCDH9, OLFM1, RGS2, MEF2C, RAG1, SEMA6A, IL1R1, GNG11,
HOPX, CST7, PRAME, CALML3, PI3, HSD11B2, CAMP, SPRR2B, S100A11, CXCL1, ALDH1A3, LRRN3, EHD3, FLRT3, EFR3A, CRNN, DPEP1, ITGAM, HEATR1, TSPAN7, STAT4, MAP1A, CRK, SRGN, STEAP1,
ZNF217, FKBP5, SESN1, S100A8, SFN, IFI6, ANGPT2, APOD, MUC2, UCHL1, GALC, EIF1AY, TCF4, TWIST1, DEFA4, MAOA, HMBOX1, GLTP, PAMR1, STMN2, CTSK, RETREG1, LYVE1, F2R
